Organism: Homo sapiens
Source: Harmonizome dataset CMAP Signatures of Differentially Expressed Genes for Small Molecules
Set type: small molecule perturbation
Association: gene-small molecule associations by differential expression of gene following small molecule perturbation
Measurement: gene expression by microarray

Increased expression (99):
ABHD3, ABI2, ACKR5, ANXA2P2, ARHGEF16, ATP2C1, B4GALT7, BCL3, BCR, BSDC1, C2CD2L, CALR, CBX4, CCZ1, CD84, CDK12, CIRSR, CNOT8, CTSB, DAXX, DLG1, DNAJC16, DUS4L, EEF1AKMT3, EIF4G3,
ELMO2, ELOVL6, EXT2, FURIN, GADD45B, GGA1, GGA2, GPSM2, GRK3, IDH3G, IL13RA1, INPP5E, KLF13, LRIG2, MAST2, METRN, METTL8, MGAM, MMP19, MPDU1, MUM1, MXD4, NINJ2, NOP16, NPEPL1,
ORC1, OSGIN2, OVGP1, PACC1, PAM, PCDHGB5, PCSK1N, PDCD4, PDCL, PDS5A, PI4KB, PIGL, PPP1R7, PPRC1, PRKD2, PTPRA, PTPRC, RBM25, RERE, RNF103, RNF113A, SAP18, SBNO1, SCML1, SEC22B,
SEC31B, SEMA3G, SFRP1, SGSM3, SLC23A2, SLC8B1, SMARCD2, SMPDL3A, SNU13, SPIDR, SPN, SPRY1, SSX2IP, STN1, TEDC2, TMEM134, TMPRSS5, TNFSF13, UNKL, VAC14, VAMP4, ZNF24, ZSCAN32, ZZZ3

Decreased expression (97):
RRAGA, ATXN2, EHD4, ATF1, SEMA4D, RESF1, PPP1R14D, TMEM158, B3GNT1, KIAA0753, KPTN, KIFC1, USP21, PFKFB3, RPL26, ZFP36, ASCC3, RIN1, TFEC, MRPL33, KIF3B, GUSBP3, PAQR3, CASP8AP2, FASTKD5,
ITGAV, TDP1, DNAJB14, NECAP1, CTNNAL1, RAP1A, STRA13, NHEJ1, MAPKBP1, XBP1, USB1, RPS6KB2, AP5S1, DCK, GBA1LP, PDHX, CHPT1, MYO5C, RNF144A, CPOX, COMMD8, CDK5RAP1, DENND4A, GMCL1, PEX26,
ACOT9, METTL22, TFB2M, CD302, BLMH, ERMP1, FASTKD3, FBXO46, TRMT2B, PIK3C2B, UGP2, STXBP3, PPME1, PCNA, SPIN1, SMARCAL1, ABCD3, SUN2, ATAD2B, MIS18BP1, SELP, UNC13B, OSTF1, GTPBP3, ARMCX5,
LGALS9, SREK1, ZNF430, DUSP11, PTPN4, EXOSC10, ATP6V1G1, MT1HL1, ERF, FAF1, ZW10, LIAS, MFF, FAM114A2, TMEM14A, FKTN, ADAM9, PCMTD2, WBP2, NFE2L2, DDX42, SLC19A2

Gene set: levodopa-1972
